Set: Tosufloxacin-2000 mg/kg in CMC-Rat-Liver-1d
Species: Rattus norvegicus
Database: Enrichr library DrugMatrix
Set type: genes differentially expressed in rat or human cells and tissues after a compound
Resource: https://ntp.niehs.nih.gov/drugmatrix/

Up-regulated or higher (264):
Eif5, HSD3B, Rbm39, Cavin3, Tmt1a, Acly, Eef2, Glyatl2, Slc37a4, LOC679725, Cpn1, Pcbp1, Jade1, Abcc2, Pgcka1, Pigr, Wbp2, Plg, Ftcd, Mat2b, Auh, Ndufb10, RGD1565157, Gc, F10,
Wbp1l, Ahcy, Mxd4, Alcam, Gusb, Srsf5, Tmem50a, Il6r, Ubl3, Ube2b, Fads1, Mpst, Nrbp2, Fahd2a, Cdh17, Slc38a3, Hmgcr, Pon2, Ndfip1, Luc7l2, Kdelr2, Os9, Dab2ip, Mgst1, Washc3,
Pnpla2, Acaa2, Adora3, Trak1, Son, Hprt1, Rnls, Rpl10, Sorbs1, Map2k5, Pck1, Nfib, Gclm, Vegfa, Cpq, Tpt1, Nsdhl, Dsp, Aldh3a2, Cdipt, Pgrmc1, Sult1a1, Fetub, Enpep, Sft2d2,
Cebpa, Popdc2, Dpp4, Fgfr2, Larp7, Acox1, Slc25a30, Kat2b, Amacr, Gamt, Ivns1abp, Slc39a8, C13h1orf115, Cyp2c6, Mpc1, Vps29, Stat2, Nrep, As3mt, Ca5a, Reln, Cdo1, Cldn3, Fndc3a, Hnrnpm,
Adi1, C3, Rbbp7, Ece1, Upb1, Ctdsp1, Stac3, Sdcbp, Bag3, Slc22a1, Tspan12, Stmp1, Rreb1, Sdf4, Gstm1, Gsta3, Akr7a3, Sephs1, Sf3b2, Sts, Mgat4b, Golga7, Asgr1, Gys2, Bri3, Pacc1,
Lamtor2, Ppif, Cyp4f6, Chmp5, Apoa2, Bola1, Spp2, Cd302, Wdr13, Gne, Dgat2, Tmem218, Atp5pb, Ccdc126, Diaph1, Macrod1, Stt3b, Mtarc1, Gsta2, Slc2a2, Klkb1, Atp6ap2, Nr1d2, Isca2, Cept1,
Yipf5, Emc3, Vdac2, Enpp2, Lamp1, Fmo1, Cltc, Apoc1, Nop53, Slc46a1, Ndufa5, Ttc19, Cnn3, Msmo1, Gspt1, Baz1b, Tram1, Vtn, Cyb5a, Rbp1, Ddc, Cyp51, Pemt, Smpd1, Tmed9,
Pon1, Rnf128, Impa1, Prdx1, Cr1l, Ndufb11, Cyp1a2, Cdv3l1, Sult2a1, Arl2bp, Aox1, Xylb, Mpnd, Use1, Tcp1, Npm1, Marchf6, Hmgcs1, Erlin1, Rpl39, Hdip1, Xpo7, C4bpb, Cyp2c11, Itih4,
Furin, Ammecr1l, Serpina10, Kdelr1, Hsd17b2, Akr1c14, Lhpp, Psme1, Nherf1, Cert1, Foxa2, Sub1, Idi1, Acsl4, Rnd2, Stard10, Trappc13, Dennd5a, Herpud1, Esd, Hacl1, Slco2b1, Ak3, Uox, Fabp1,
Ptgr1, Apoe, Proc, Papss2, Sc5d, Sypl1, Shfl, Cyp2e1, Cela1, SULT1C1, Mvd, Dynll2, RGD1564906, Ankrd46, Dcxr, Pnrc2, Sod1, Nipsnap3a, Mtarc2, Cpt2, Ugp2, Rnasek, Cyp7a1, Sds, Plbd2,
Cdc50a, Hp, Pccb, Nme1, Hao2, Mfn2, Myh9, Acadm, Pnp, Lyplal1, Serpina3n, Stbd1, Snrnp25

Down-regulated or lower (336):
Abcb6, Abtb2, Acadvl, Acat1, Acox2, Acsl1, Acsl5, Acta2, Adamts1, Adipor2, Adprs, Adtrp, Agpat2, Agt, Aif1, Akr1d1, Alad, Alb, Amfr, Anapc11, Ang, Apoa1, Apoa5, Arl6ip5, Asic3,
Tat, Atp1b1, Atp5f1a, Atp5f1c, Atp5f1d, Atp5mc1, Atp5mc2, Atp5mc3, Atp5po, Atp6v0b, Avpr1a, Azgp1, Baat, Banf1, Bmal1, Btf3, C18h18orf32, C1qa, C1qb, C1qc, C4bpa, C9, Ca3, Canx, Capn15,
Cbs, Ccdc167, Ccl6, Cd14, Cd74, Cdc42, Cdh1, Ces1c, Cfi, Chka, Chst10, Churc1, Ciao2a, Cib2, Cisd1, Clec4f, Clk4, Clns1a, Clpp, Clpx, Cnot8, Comt, Cops9, Cox7b, Cp,
Cpb2, Crot, Crym, Csrp1, Cth, Ctsh, Ctss, Cxcl1, Cxcl9, Cycs, Cyp2a2, Cyp2c22, Cyp3a18, Cyp3a23-3a1, Dapk1, Dexi, Dnajc15, Dnajc3, Dpyd, Dpys, Dus1l, Echs1, Eci3, Eef1b2, Eif2s1,
Eif2s2, Eif4e, Eif4e2, Emc2, Enpp3, Ephx2, Erap1, Erp29, Etfb, Ets2, Faap24, Fabp7, Fasn, Fbxw5, Fcna, Fgb, Fth1, G0s2, G3bp2, G6pc1, Gabarap, Gadd45gip1, Gbe1, Gck, Gckr,
Gclc, Gda, Gdi2, Gfm1, Gk, Gldc, Glod5, Gls2, Gnmt, Gpm6a, Gstt3, Guk1, Hadh, Hal, Hmgn1, Hrg, Hsd17b10, Hspa5, Hspa8, Hspe1, Iah1, Ibsp, Id2, Ier2, Ikzf5,
Inhbe, Insig2, Itih3, Jun, Kcna2, Khk, Kynu, Ldha, Ldhal1, Lgalsl, Litaf, Lman1, LOC120101643, LOC685548, LOC690768, Lrp1, Mag, Mal2, Man1a1, Me1, Memo1, Mgat3, Mogs, Mrpl16, Mrpl17,
Mrpl41, Mrpl53, Mrps11, Mrps14, Mrps16, Mrps28, Mrps33, Mrps5, Mrps7, Msrb1, Nap1l4, Napa, Naxd, Ndufb5, Ndufb8, Ndufv2, Nedd8, Nfe2l2, Ninj1, Nit1, Nit2, Nlgn2, Notch2, Nptxr, Nudt4,
Nupr1, Orm1, Osgin1, P4hb, Palmd, Papss1, Parp16, Pbld1, Pdia3, Pdia5, Pdlim1, Pecr, Pfdn1, Pgap6, Phb2, Phlda3, Pitpnb, Pklr, Pmpca, Pmvk, Pnrc1, Pc, Ppa1, Ppcs, Ppdpf,
Ppp1r3c, Ppp2cb, Prodh2, Psma4, Psma5, Psmb10, Psmb3, Psmb4, Psmb7, Psmb9, Psmc2, Pts, Pttg1ip, Pxmp2, Rab17, Rab38, Ran, Rarres2, Rcbtb2, Rexo2, RGD1309362, RGD1561181, RGD1563521, Rida, Rnase4,
Rnaset2, Rnf8, Rpl10a, Rpl12, Rpl23, Rpl29, Rpl32, Rpl35a, Rpl6, Rps10, Rps11, Rps15, Rps17, Rps3a, Rps5, Rps7-ps20, Rrp7a, RT1-Da, Samm50, Sars1, Sdf2l1, Sdhb, Sec22b, Sec23b, Selenop,
Selenow, Serp1, Serpina3c, Serpina3m, Serpind1, Serping1, Serpini2, Sert1, Shmt2, Sigmar1, Slc16a1, Slc22a7, Slc34a2, Slco1a1, Smad5, Smim14, Sparc, St3gal6, Suclg1, Sumo3, Swi5, Tacr1, Tceal8, Tent2, Tfam,
Tfrc, Timm10, Timm8a1, Tmem126a, Tmem147, Tmem14c, Tmem176a, Tmem205, Tmem208, Tmem256, Tmpo, Tpsb2, Trap1, Tsc22d1, Tsku, Ttc13, Tuba1b, Tubb4b, Txn1, Txndc15, Tyrobp, Ube2l6, Ube2z, UGT1A6, Ugt2b15,
Uqcc2, Uqcrh, Uso1, Usp3, Vdac3, Vmp1, Vps51, Xpo1, Yipf1, Zfp36l1, Znrf1
